Phenprocoumon
Homo sapiens, Enrichr library LINCS L1000 Chem Pert Consensus Sigs

Set type: genes differentially expressed after treatment with a drug or compound
Resource: https://maayanlab.cloud/sigcom-lincs/#/Download

Up-regulated or higher (249):
A2M, ABCA8, ABLIM1, ACAA2, ACOT9, ACTG2, ADAMTS5, ADGRF5, ADGRG2, ADGRG6, ADIRF, ADO, ADRB2, AHR, ALDH1A2, ANOS1, ANXA1, AOC1, AQP1, ARHGAP29, ARHGAP6, ARHGEF9, ARL6IP1, ARNT2, ASPA,
ASS1, ATXN1, BARD1, BBOX1, BEX3, BHLHE41, BMP4, BMPR1A, C1QTNF3, CA2, CALD1, CALHM2, CALML5, CCL5, CD200, CD36, CD8A, CD93, CDC42EP3, CDC7, CELSR2, COL3A1, COL6A3, COLEC12, CPS1,
CRABP1, CRABP2, CRYBG1, CSRP2, CTSW, CX3CR1, CXCL12, CXCL14, DCUN1D4, DEFA5, DHFR, DLD, DPP4, DPYSL3, DTX4, EDN3, EGR2, ENPEP, EPHB2, ESR1, EXPH5, FABP4, FABP5, FABP7, FAM169A,
FAR2, FCGBP, FGF13, FMO1, GAL, GAP43, GATM, GINS1, GJA1, GNAS, GNLY, GOLGA8H, GOLT1B, GPM6B, GPR37, GRB14, GREB1, GREM1, GZMA, HBB, HBD, HEY2, HOPX, ID4, IFI27,
IFI6, IFIT1, IFIT5, IFRD2, IGF1, INAVA, IRF8, ITGA6, ITGAE, ITIH5, KDR, KIF14, KLF4, KLRB1, KLRK1, KRT1, LAMA4, LAMP5, LAPTM5, LDB2, LGALS1, LMNB1, LPAR1, LSM5, MAF,
MAGI2, MAOB, MAP3K5, MAP7, MARCKS, MATN2, MCM6, METRN, METTL9, MFAP3L, MID1, MMP9, MPDZ, MPPED2, MSN, MT1E, MT1F, MT1H, MTMR11, MTUS1, MYBL1, NAP1L2, NEBL, NEFM, NES,
NETO2, NFATC3, NMU, NR2F1, NR2F2, NRP1, NSG1, NUSAP1, PAPSS2, PCDH9, PCLAF, PCP4, PDGFD, PDIA3, PDLIM3, PDZD2, PDZK1, PGAM1, PHACTR2, PIK3C2B, PLAT, PLEKHA5, PLK1, PLS3, PNMA2,
POLE2, POLG2, PPP1R13B, PPP1R16B, PPP2R2B, PPP2R5C, PRF1, PRKCA, PRKCQ, PTCH1, PTEN, PTGER2, PTGER4, PTTG1, PURA, RAD23B, RCN2, REG3A, RGS5, RNF167, RRAS2, RTN2, S100A10, S100P, SCG5,
SDC1, SEMA6A, SERPINB5, SGK1, SKP2, SLC2A5, SLC39A8, SMAD6, SNAI2, SORL1, SPARC, SPARCL1, SPATS2L, SPINK2, SPON1, SPON2, SPP1, SRGN, STK10, STK17A, STON1, SYNM, TACSTD2, TARP, TENT5C,
TFPI, TLE4, TM9SF3, TMEM176A, TMEM176B, TMEM255A, TMEM47, TMSB15A, TNFRSF21, TPBG, TRAPPC2, TUBB2B, TXN, TYROBP, TYRP1, WASHC4, WASL, WWTR1, XPO7, XYLT1, ZFPM2, ZIC1, ZW10, ZWINT

Down-regulated or lower (243):
LRRC23, AIM2, NINJ2, DHCR24, TMBIM1, CRP, FTH1, IL7, CES1, IL6, CD40, GADD45G, ELOVL5, TCIM, HSPB7, GALE, AHSG, GADD45A, BBOF1, LRP1, ALDH2, P3H2, STC1, CRIP1, GTPBP8,
SORBS2, ADI1, ASGR2, MAGEA6, EIF1AY, CRISPLD2, CRISP3, SERP1, DSP, SUSD6, MAGEA12, FSTL3, KCNK3, CDKN1A, MYH2, CDC34, CLGN, TSPAN8, TM4SF1, STXBP6, TSPYL2, PTP4A3, SH3BP4, VTCN1, ENO2,
ALDH3B1, LRRC15, BTG2, DUSP1, LRRFIP1, MAGEA1, LBH, NUPR1, TGFBI, CEACAM6, SERINC3, SCYL3, KRT7, COQ8A, SQSTM1, ELN, PCSK2, AXL, DNAJB2, SIRT3, TIMM22, SYNC, PERP, CSTA, SPRR1B,
PFKM, WFDC2, AKR1C2, HSD17B12, KCTD5, ENAH, ODC1, MMP3, QDPR, FOSL2, HGS, CCL20, CNPY3, EHBP1L1, HMOX1, CFAP298, RIOK3, STEAP3, NR4A1, NFKB2, IGFBP1, VEGFC, BCL2A1, CLDN1, CFB,
PIK3R3, APOA2, MAP1A, ATF3, JUNB, EIF3A, RHOB, GNA11, EFHC1, KDM6B, APOH, APOC1, FGG, GPRC5A, TNNC1, KYNU, TPM4, ID1, PPOX, JAG1, VPREB3, MAPKBP1, TGFA, AKAP1, LGR5,
NR0B1, BRD2, DEPP1, POPDC3, CXCL5, TLE5, SYBU, MMP10, AKR1B1, E2F2, RRS1, ARPP19, SDC4, NR4A2, UAP1, SPAG1, ACSL4, EIF5B, CXCL1, RAC2, TASP1, SLC25A14, TP63, CXCL2, RNF6,
CA12, CD9, KRT19, CTSL, GPR88, CPM, PGC, GLS, PLK2, EYA2, MAGEA4, TAX1BP1, GNAI1, ZNF331, HSPG2, CYP1B1, CSNK1D, CTSZ, ALB, DCT, SERPINA3, AFP, RRAD, FUCA1, PIP,
UCP2, MMP1, PAPSS1, IARS2, VEGFA, UBE2B, PGGHG, ACSL1, ACSL3, TXNIP, RPS4Y1, FOXK2, JMJD6, TMC5, CPB1, GPC3, TMEM14B, STC2, TNFAIP3, EYA1, SAA4, SUN1, EREG, ASNS, SPINT2,
SEMA3C, ITPR3, STATH, COL4A5, LSP1, SLC2A3, ZBTB18, ST18, NQO1, PENK, PTGES, SIK1, DGKD, SH3TC1, TRIP12, MYB, ALOX5, SNAP25, MAGEA3, TF, SLC19A2, CCL18, PAK1, TENT5A, PPP1R15A,
FABP6, BUD23, TCL1A, GADD45B, EPHX1, CXCL8, PER1, DCAF6, SELENOP, AHSA1, ERBB4, PHKA1, RBM3, SLC35D1, MARCO, DRC9, CXCL3, ZBTB16
